# todralazine-5512

Organism: Homo sapiens
Source: Harmonizome dataset CMAP Signatures of Differentially Expressed Genes for Small Molecules
Set type: small molecule perturbation
Association: gene-small molecule associations by differential expression of gene following small molecule perturbation
Measurement: gene expression by microarray

Increased expression (99):
FGFR1 HSPA12A TBC1D13 KCNG1 AHI1 ARHGEF38 EVPL LEPR NDRG2 MT1F ABR IL11RA ZYX CSF1R MBD2 TRD ZNF778 MPO MOBP STRN3 SNCAIP SCAMP1 ARID4B CLEC3B LUZP1
C22orf46P ITSN1 PIM2 TRIM29 ZBTB22 MAPK13 NUP214 GPR162 ZNF345 FCAR CD53 GM2A TBC1D22A NPHP1 ACVR1B CYP3A4 C1orf159 FOXB1 SPINK5 ACTN2 FRMD4A MYO1E AKAP7 CFTR SLC12A4
DCC FLRT2 PPARD ADGRA2 WIZ ZER1 IRF2BP1 NFKB2 STK24 STX7 ABHD17B SLN QKI TADA3 NAALAD2 PECAM1 SPTBN4 GNG3 SLC43A3 SSX3 PCSK6 PIN4 MAPK1IP1L BTD LLGL1
PLA2G4C CLGN PIK3IP1 PAIP2B NCKIPSD ULBP1 HLA-A OR7A17 PPIL2 NOVA2 PXDC1 PRKCB VAPB NBEAL2 KCND3 CAPN9 RBM12B-AS1 RUNDC3A CABYR NLGN3 DIRAS2 TK2 TPMT PKD1L1-AS1

Decreased expression (99):
- ABHD4 (abhydrolase domain containing 4, N-acyl phospholipase B)
- AGPAT3 (1-acylglycerol-3-phosphate O-acyltransferase 3)
- ALPK1 (alpha kinase 1)
- APBB3 (amyloid beta precursor protein binding family B member 3)
- ARAF (A-Raf proto-oncogene, serine/threonine kinase)
- ARID3B (AT-rich interaction domain 3B)
- BAGE (B melanoma antigen)
- BIRC7 (baculoviral IAP repeat containing 7)
- BPHL (biphenyl hydrolase like)
- BTF3P12 (basic transcription factor 3 pseudogene 12)
- CAPN5 (calpain 5)
- CAPRIN2 (caprin family member 2)
- CDK5RAP2 (CDK5 regulatory subunit associated protein 2)
- CES3 (carboxylesterase 3)
- CFAP44 (cilia and flagella associated protein 44)
- CIC (capicua transcriptional repressor)
- CORT (cortistatin)
- CYP1A1 (cytochrome P450 family 1 subfamily A member 1)
- DHX57 (DExH-box helicase 57)
- DPH2 (diphthamide biosynthesis 2)
- ECHDC2 (enoyl-CoA hydratase domain containing 2)
- EDEM2 (ER degradation enhancing alpha-mannosidase like protein 2)
- EEF2KMT (eukaryotic elongation factor 2 lysine methyltransferase)
- EFNA3 (ephrin A3)
- F2R (coagulation factor II thrombin receptor)
- FHOD1 (formin homology 2 domain containing 1)
- FUZ (fuzzy planar cell polarity protein)
- GATB (glutamyl-tRNA amidotransferase subunit B)
- H1-3 (H1.3 linker histone, cluster member)
- H2BC7 (H2B clustered histone 7)
- HIRA (histone cell cycle regulator)
- HMOX1 (heme oxygenase 1)
- HOXC10 (homeobox C10)
- HPSE (heparanase)
- HSPA1L (heat shock protein family A (Hsp70) member 1 like)
- HSPA2 (heat shock protein family A (Hsp70) member 2)
- IFNAR1 (interferon alpha and beta receptor subunit 1)
- INF2 (inverted formin 2)
- INPPL1 (inositol polyphosphate phosphatase like 1)
- IRAK4 (interleukin 1 receptor associated kinase 4)
- KIAA0894
- LIN7B (lin-7 cell polarity scaffold B)
- LRP3 (LDL receptor related protein 3)
- LRRC37A2 (leucine rich repeat containing 37 member A2)
- LRRC8E (leucine rich repeat containing 8 VRAC subunit E)
- MAPK3 (mitogen-activated protein kinase 3)
- MICALL2 (MICAL like 2)
- MOSPD3 (motile sperm domain containing 3)
- MRNIP (MRN complex interacting protein)
- MTHFSD (methenyltetrahydrofolate synthetase domain containing)
- NABP2 (nucleic acid binding protein 2)
- NAV2 (neuron navigator 2)
- NDUFAF7 (NADH:ubiquinone oxidoreductase complex assembly factor 7)
- NOL12 (nucleolar protein 12)
- NR1H2 (nuclear receptor subfamily 1 group H member 2)
- NRGN (neurogranin)
- NUBPL (NUBP iron-sulfur cluster assembly factor, mitochondrial)
- OGFRL1 (opioid growth factor receptor like 1)
- OLFML3 (olfactomedin like 3)
- PADI1 (peptidyl arginine deiminase 1)
- PLEKHM2 (pleckstrin homology and RUN domain containing M2)
- PPIP5K1 (diphosphoinositol pentakisphosphate kinase 1)
- PPP1R3C (protein phosphatase 1 regulatory subunit 3C)
- PRELID3A (PRELI domain containing 3A)
- PRPH (peripherin)
- PTK6 (protein tyrosine kinase 6)
- RAC3 (Rac family small GTPase 3)
- RHBDF2 (rhomboid 5 homolog 2)
- RHPN1-AS1 (RHPN1 antisense RNA 1)
- RNF19A (ring finger protein 19A, RBR E3 ubiquitin protein ligase)
- RNF43 (ring finger protein 43)
- RPAP2 (RNA polymerase II associated protein 2)
- RRP1 (ribosomal RNA processing 1)
- RTL10 (retrotransposon Gag like 10)
- RWDD3 (RWD domain containing 3)
- SCGB2A2 (secretoglobin family 2A member 2)
- SLC12A9 (solute carrier family 12 member 9)
- SLC22A4 (solute carrier family 22 member 4)
- SLC2A6 (solute carrier family 2 member 6)
- SLC41A3 (solute carrier family 41 member 3)
- SP140L (SP140 like nuclear body protein)
- SYCP2 (synaptonemal complex protein 2)
- TAGLN (transgelin)
- TINF2 (TERF1 interacting nuclear factor 2)
- TNKS2 (tankyrase 2)
- TRAPPC14 (trafficking protein particle complex subunit 14)
- TRAPPC6A (trafficking protein particle complex subunit 6A)
- TRMT2A (tRNA methyltransferase 2A)
- TRMU (tRNA mitochondrial 2-thiouridylase)
- TRPC4AP (transient receptor potential cation channel subfamily C member 4 associated protein)
- TUBA3C (tubulin alpha 3c)
- TUBA3D (tubulin alpha 3d)
- UBQLN4 (ubiquilin 4)
- VPS39 (VPS39 subunit of HOPS complex)
- ZNF408 (zinc finger protein 408)
- ZNF586 (zinc finger protein 586)
- ZNF652 (zinc finger protein 652)
- ZNF696 (zinc finger protein 696)
- ZSCAN31 (zinc finger and SCAN domain containing 31)
